Aprepitant_A-172
Homo sapiens, Harmonizome dataset Tahoe Therapeutics Tahoe 100M Perturbation Atlas

Aprepitant perturbation in A-172 cell line (Tahoe Therapeutics)

Set type: drug perturbation
Association: gene-drug perturbation associations by differential expression of gene following drug perturbation
Measurement: gene expression by RNA-seq

Increased expression (100):
KCNMA1, ABCA1, DLG1, FBN1, SOD2, ELL2, FNDC3B, COL3A1, LOXL2, OGA, AKAP12, AKT3, SBF2, NAV2, NDRG1, SCD, ATP13A3, P4HA1, FLNB, GOLGA4, CD109, GPC6, COL1A2, SERPINE1, AUTS2,
WDFY1, ESYT2, MARCHF6, FNIP1, TNFRSF10B, ZEB1, SH3BP5, RASA2, SPTBN1, DPYSL3, TANC2, BNIP3L, AFDN, MMAB, DCAF6, TM4SF1, ARRDC3, ADAM17, SLC22A23, OPTN, TMOD1, IQGAP1, KLF7, RHOBTB3, ARHGEF10,
SLC5A3, RNF168, CLIP2, FMNL2, ITGB1, MYH9, YEATS2, UGCG, NT5C2, APP, BACE2, MLLT10, RNF19A, SEPTIN9, APBB2, ABCC4, XPO1, TNIP1, DPYSL2, CYLD, ERO1A, UBE2E1, ATP11B, COG5, STC1,
GULP1, RICTOR, ZBTB7C, ANKRD10, AVL9, FTH1, THBS2, SSBP2, HELZ, WTAP, PCGF5, NFE2L1, LPCAT2, ANKRD36, EGLN1, RAB1A, FRMD5, ARL15, MEF2A, MINDY2, SLC6A6, NOTCH2, NGLY1, KIF13A, LRRC49

Decreased expression (100):
IGFBP3 TMSB10 SPARC ADAMTS6 MAP1B VIM CDH13 FN1 COL5A1 KCNQ5 PODXL NAV1 POTEF HSPA5 ZC3HAV1 CACNA2D3 GAPDH ABI3BP SAMD9 S100A10 RIGI IFIT2 SUCNR1 RSAD2 IFIT3
MX2 ABL2 DIRAS3 ASPH LMNA SP100 HSP90AA1 TPM4 SLC38A1 MACF1 PRSS23 PKM TAGLN2 LRRC17 SORBS2 PLXNA2 LDHA SLC39A11 EXT1 EGFR MAP4K4 B2M OASL IFITM3 CUX1
SH3KBP1 PDE4D PARP14 IL7R CDK6 ISG15 PCDH7 MBNL1 HSPB1 IFI16 DCLK2 CSTB ALCAM TIMP2 STAT1 TUBB4B CCND1 MEIS2 NUCKS1 DKK1 TPM1 HLA-B FNDC3A MT2A DGKG
LRRFIP1 SMC4 EFNA5 HLA-C P4HB S100A6 ZSWIM6 ACTG1 RNF213 DIAPH3 SEPTIN7 FLT1 FSTL1 ENO1 TFPI RPS6KA2 BRIP1 SPDL1 KIAA1549L ANKRD11 S100A4 PTPN14 TAX1BP1 SAMD9L IFITM1
